Set: orciprenaline-2485
Species: Homo sapiens
Database: Enrichr library Old CMAP
Set type: genes differentially expressed after treatment with a drug or compound
Resource: http://www.broadinstitute.org/cmap/

Up-regulated or higher (100):
- NR4A2 (nuclear receptor subfamily 4 group A member 2)
- TSPAN9 (tetraspanin 9)
- KIAA0513 (KIAA0513)
- HMGB3P1 (high mobility group box 3 pseudogene 1)
- DOCK4 (dedicator of cytokinesis 4)
- PPIL2 (peptidylprolyl isomerase like 2)
- HLA-DRA (major histocompatibility complex, class II, DR alpha)
- TTC38 (tetratricopeptide repeat domain 38)
- CCL20 (C-C motif chemokine ligand 20)
- SYDE1 (synapse defective Rho GTPase activating protein 1)
- FADS3 (fatty acid desaturase 3)
- PLSCR1 (phospholipid scramblase 1)
- PLA2G7 (phospholipase A2 group VII)
- MX2 (MX dynamin like GTPase 2)
- KCNQ3 (potassium voltage-gated channel subfamily Q member 3)
- NR4A3 (nuclear receptor subfamily 4 group A member 3)
- MTCP1 (mature T cell proliferation 1)
- GLI3 (GLI family zinc finger 3)
- BTRC (beta-transducin repeat containing E3 ubiquitin protein ligase)
- TNIK (TRAF2 and NCK interacting kinase)
- IGHG1 (immunoglobulin heavy constant gamma 1 (G1m marker))
- DDX3Y (DEAD-box helicase 3 Y-linked)
- HIPK3 (homeodomain interacting protein kinase 3)
- CRABP2 (cellular retinoic acid binding protein 2)
- PRB1 (proline rich protein BstNI subfamily 1)
- SDC2 (syndecan 2)
- KCNS1 (potassium voltage-gated channel modifier subfamily S member 1)
- ZMIZ2 (zinc finger MIZ-type containing 2)
- HBP1 (HMG-box transcription factor 1)
- SH3TC1 (SH3 domain and tetratricopeptide repeats 1)
- TWF1 (twinfilin actin binding protein 1)
- NINJ2 (ninjurin 2)
- THBS1 (thrombospondin 1)
- ICOSLG (inducible T cell costimulator ligand)
- NUP50 (nucleoporin 50)
- PDE4D (phosphodiesterase 4D)
- CFLAR (CASP8 and FADD like apoptosis regulator)
- SAT1 (spermidine/spermine N1-acetyltransferase 1)
- DNAI2 (dynein axonemal intermediate chain 2)
- LMF1 (lipase maturation factor 1)
- CNNM4 (cyclin and CBS domain divalent metal cation transport mediator 4)
- CRHR1 (corticotropin releasing hormone receptor 1)
- SLC16A6 (solute carrier family 16 member 6)
- FBXW10B (F-box and WD repeat domain containing 10B)
- WNT16 (Wnt family member 16)
- BIN1 (bridging integrator 1)
- SIPA1L1 (signal induced proliferation associated 1 like 1)
- PDE4DIP (phosphodiesterase 4D interacting protein)
- DTNB (dystrobrevin beta)
- PDE4B (phosphodiesterase 4B)
- BAIAP2 (BAR/IMD domain containing adaptor protein 2)
- SNAPC5 (small nuclear RNA activating complex polypeptide 5)
- ID3 (inhibitor of DNA binding 3)
- RTEL1 (regulator of telomere elongation helicase 1)
- AXL (AXL receptor tyrosine kinase)
- CBFA2T2 (CBFA2/RUNX1 partner transcriptional co-repressor 2)
- GRAMD1B (GRAM domain containing 1B)
- FN1 (fibronectin 1)
- GNLY (granulysin)
- CDC14A (cell division cycle 14A)
- MMP19 (matrix metallopeptidase 19)
- H2BC5 (H2B clustered histone 5)
- MUC8 (mucin 8)
- IL24 (interleukin 24)
- GNPTAB (N-acetylglucosamine-1-phosphate transferase subunits alpha and beta)
- LILRB3 (leukocyte immunoglobulin like receptor B3)
- GABARAPL1 (GABA type A receptor associated protein like 1)
- OLR1 (oxidized low density lipoprotein receptor 1)
- RASAL1 (RAS protein activator like 1)
- EPS8L1 (EPS8 signaling adaptor L1)
- FAM13A (family with sequence similarity 13 member A)
- SLC16A10 (solute carrier family 16 member 10)
- MTUS1 (microtubule associated scaffold protein 1)
- EPHA4 (EPH receptor A4)
- GLYAT (glycine-N-acyltransferase)
- COL4A2 (collagen type IV alpha 2 chain)
- FTH1 (ferritin heavy chain 1)
- PADI1 (peptidyl arginine deiminase 1)
- PPP1R16B (protein phosphatase 1 regulatory subunit 16B)
- ATP1B1 (ATPase Na+/K+ transporting subunit beta 1)
- CDKN1C (cyclin dependent kinase inhibitor 1C)
- TPM4 (tropomyosin 4)
- ARL4C (ARF like GTPase 4C)
- CD86 (CD86 molecule)
- LIPG (lipase G, endothelial type)
- DUSP4 (dual specificity phosphatase 4)
- PNOC (prepronociceptin)
- FCAR (Fc alpha receptor)
- LAMB3 (laminin subunit beta 3)
- MICAL2 (microtubule associated monooxygenase, calponin and LIM domain containing 2)
- CREM (cAMP responsive element modulator)
- FTH1P5 (ferritin heavy chain 1 pseudogene 5)
- GPR183 (G protein-coupled receptor 183)
- ADGRG3 (adhesion G protein-coupled receptor G3)
- ISG20 (interferon stimulated exonuclease gene 20)
- KYNU (kynureninase)
- PID1 (phosphotyrosine interaction domain containing 1)
- CHN2 (chimerin 2)
- CD38 (CD38 molecule)
- DNAH17 (dynein axonemal heavy chain 17)

Down-regulated or lower (100):
- URM1 (ubiquitin related modifier 1)
- RAP1GAP2 (RAP1 GTPase activating protein 2)
- FLT3 (fms related receptor tyrosine kinase 3)
- METTL1 (methyltransferase 1, tRNA methylguanosine)
- LRFN4 (leucine rich repeat and fibronectin type III domain containing 4)
- INHBE (inhibin subunit beta E)
- PSPH (phosphoserine phosphatase)
- EXOSC5 (exosome component 5)
- ASIC1 (acid sensing ion channel subunit 1)
- LRP2 (LDL receptor related protein 2)
- RNASEL (ribonuclease L)
- POM121 (POM121 transmembrane nucleoporin)
- HROB (homologous recombination factor with OB-fold)
- LY6G6C (lymphocyte antigen 6 family member G6C)
- UBIAD1 (UbiA prenyltransferase domain containing 1)
- CCDC9 (coiled-coil domain containing 9)
- ABCB4 (ATP binding cassette subfamily B member 4)
- SEMA3G (semaphorin 3G)
- BGLAP (bone gamma-carboxyglutamate protein)
- CHRNA5 (cholinergic receptor nicotinic alpha 5 subunit)
- CBR1 (carbonyl reductase 1)
- TRHDE (thyrotropin releasing hormone degrading enzyme)
- EFNA3 (ephrin A3)
- TIMM50 (translocase of inner mitochondrial membrane 50)
- QTRT1 (queuine tRNA-ribosyltransferase catalytic subunit 1)
- SLC39A14 (solute carrier family 39 member 14)
- SLC29A2 (solute carrier family 29 member 2)
- ANKRD55 (ankyrin repeat domain 55)
- PMM2 (phosphomannomutase 2)
- CYP27B1 (cytochrome P450 family 27 subfamily B member 1)
- PPM1H (protein phosphatase, Mg2+/Mn2+ dependent 1H)
- GPR27 (G protein-coupled receptor 27)
- TNFRSF14 (TNF receptor superfamily member 14)
- ZBTB48 (zinc finger and BTB domain containing 48)
- HDAC9 (histone deacetylase 9)
- ACP3 (acid phosphatase 3)
- PRSS53 (serine protease 53)
- PUM3 (pumilio RNA binding family member 3)
- RPP25 (ribonuclease P/MRP subunit p25)
- CHAC1 (ChaC glutathione specific gamma-glutamylcyclotransferase 1)
- PLA2G4A (phospholipase A2 group IVA)
- ART1 (ADP-ribosyltransferase 1)
- NXPE3 (neurexophilin and PC-esterase domain family member 3)
- SMYD5 (SMYD family member 5)
- HAAO (3-hydroxyanthranilate 3,4-dioxygenase)
- TRIM25 (tripartite motif containing 25)
- PCOLCE2 (procollagen C-endopeptidase enhancer 2)
- BICRA (BRD4 interacting chromatin remodeling complex associated protein)
- MOCOS (molybdenum cofactor sulfurase)
- PRICKLE3 (prickle planar cell polarity protein 3)
- C2CD2 (C2 calcium dependent domain containing 2)
- TAF4B (TATA-box binding protein associated factor 4b)
- CEP72 (centrosomal protein 72)
- DDN (dendrin)
- NAT10 (N-acetyltransferase 10)
- KCNMB3 (potassium calcium-activated channel subfamily M regulatory beta subunit 3)
- SIRAL2 (SIR2 antiphage like 2)
- DCAF17 (DDB1 and CUL4 associated factor 17)
- DGCR11 (DiGeorge syndrome critical region gene 11)
- PFAS (phosphoribosylformylglycinamidine synthase)
- TBC1D19 (TBC1 domain family member 19)
- SPINK2 (serine peptidase inhibitor Kazal type 2)
- BATF3 (basic leucine zipper ATF-like transcription factor 3)
- UBE2J1 (ubiquitin conjugating enzyme E2 J1)
- POM121L2 (POM121 transmembrane nucleoporin like 2)
- NOL6 (nucleolar protein 6)
- SLC27A5 (solute carrier family 27 member 5)
- PROCR (protein C receptor)
- ARRB1 (arrestin beta 1)
- FJX1 (four-jointed box kinase 1)
- KLF1 (KLF transcription factor 1)
- TMEM53 (transmembrane protein 53)
- FOXD1 (forkhead box D1)
- TERT (telomerase reverse transcriptase)
- RPIA (ribose 5-phosphate isomerase A)
- FLJ00049
- AXIN1 (axin 1)
- AEN (apoptosis enhancing nuclease)
- ZNF428 (zinc finger protein 428)
- ATP6V0E2 (ATPase H+ transporting V0 subunit e2)
- ZBTB22 (zinc finger and BTB domain containing 22)
- SCGB2A2 (secretoglobin family 2A member 2)
- FAM86B1 (family with sequence similarity 86 member B1 (gene/pseudogene))
- FBXO31 (F-box protein 31)
- FBXL6 (F-box and leucine rich repeat protein 6)
- IFRD2 (interferon related developmental regulator 2)
- APOO (apolipoprotein O)
- DDX31 (DEAD-box helicase 31)
- CTDP1 (CTD phosphatase 1)
- VPS33A (VPS33A core subunit of CORVET and HOPS complexes)
- SLC39A4 (solute carrier family 39 member 4)
- BSPRY (B-box and SPRY domain containing)
- RAB3IL1 (RAB3A interacting protein like 1)
- OVGP1 (oviductal glycoprotein 1)
- STIM1 (stromal interaction molecule 1)
- SIGMAR1 (sigma receptor chaperone 1)
- TFEC (transcription factor EC)
- APOL6 (apolipoprotein L6)
- SLC9A1 (solute carrier family 9 member A1)
- ZNF177 (zinc finger protein 177)
